Organism: Homo sapiens
Source: Harmonizome dataset LINCS L1000 CMAP Chemical Perturbation Consensus Signatures
Set type: small molecule perturbation
Association: gene-small molecule associations by differential expression of gene following small molecule perturbation
Measurement: gene expression by L1000 assay

Increased expression (194):
TUG1, ADGRL1, RAB3GAP1, SEZ6L2, EP300, YLPM1, GOLGB1, ARID5B, DDX17, ADCY1, ADGRG1, COL9A1, MTMR3, TTC19, LIMS1, PTPRZ1, TGOLN2, HS2ST1, APP, PRKAR1A, VWA1, PCSK5, SF3A1, FILIP1L, LTB4R,
ATP9B, GOLPH3, GAA, PER2, ZNF146, SFPQ, ATG3, ZNF654, GPR161, CAMSAP2, PTHLH, SYNE2, NCOR1, GARS1, PIM1, HCFC1, SDC3, EFNA1, OPRPN, PRSS16, TPR, DGKA, HNRNPU, SEZ6L, HNRNPH1,
WLS, ZC3H11A, PLSCR2, PLXNB2, NCOR2, LTBP4, CSNK1E, CYLC2, ARAF, MAU2, CTDNEP1, GPR132, PRRC2C, TPP1, RNF24, PLXNB3, ANXA9, FUT1, HNRNPA2B1, DEPDC5, MRTFA, EXT1, BRD4, MUC1, CDH2,
LAMB2, SMG9, OR1E1, ANKRD11, COL9A2, LRP1, BCL3, PIWIL2, ST3GAL1, CCDC93, RORB, TREML2, CCDC47, ETV5, CBX1, ABL2, ASTN1, PLAGL1, IGF2BP2, FLOT2, TCF20, MAT2A, HNRNPR, PKN1, ADAMTS9,
DAGLA, MROH7, ZNF268, SPECC1L, SBNO2, ANGPT2, CC2D1A, INHBB, CST5, PELI1, NFE2, LRP4, FGF3, DLG5, YY1AP1, ZNF667, SOCS3, ZYX, SERPINE1, GOSR1, GLI2, HEPH, C1QL1, ALLC, RASSF2,
ELAC2, SNX29P2, MMP15, ODF1, POLR1B, OR1G1, CRYBA4, CYP2U1, CHSY1, ADAM29, SMARCB1, A4GNT, ADAM23, UPK3B, FXYD2, NR5A2, PKNOX2, CDON, ITGA5, GAD1, NDNF, CTSL, F8, NR1H4, LRRC49,
RECQL5, AMHR2, GBA1LP, ZNF701, DENND5B, KCTD3, VAMP2, MICAL3, CSPG4, CABIN1, NRXN3, PDHA2, IGFBP6, CAV2, NBR1, ADAMTSL4, KCNA1, RUNX1, ACIN1, PFKFB3, INHBE, SNX19, NUP50, SEC63, CD36,
LRP1B, CTSF, SCAMP4, EWSR1, KDM6B, TNFRSF8, MAP2K7, LARP6, SLTM, MMP20, TULP2, SRSF4, HIVEP1, FOXL2, PRDM14, SUPT6H, SORCS3, MAP1S, PXDN

Decreased expression (254):
CBR1, BCS1L, CD48, MRPL44, POLE3, LPAR3, SNRPD2, GPR65, ANAPC15, SS18L2, C8orf44, TMEM209, NDUFA3, LDAF1, KIT, DEF8, ATP5MC1, TIMM10, CRLF1, HSP90B2P, ITGB5, COPS8, STK25, RPP30, POLR2L,
NOP10, HSPA14, USPL1, ATP5MG, NDUFB8, RUVBL2, NELFCD, TRMT112, RSAD2, PSMA7, HIKESHI, ATG12, LTA4H, POLR2G, TFAM, NDUFB1, SNRNP25, LONRF3, CYBA, PDSS1, GM2A, NDUFB3, PRIM2, CCNB1IP1, LY86,
COPS2, ICAM3, APOC2, COMMD9, TZMP1, TMEM126B, UQCRH, SLIRP, SMIM8, CHRNB1, ANKRD46, ST6GALNAC2, TMEM242, ELOB, STK16, LSM3, CYB5R4, ESRP2, PHB1, C19orf53, CYP27A1, TRIM48, EIF3I, NDUFA7, NDC1,
ATP5MJ, IFIT3, MRPL22, CEACAM6, IFI44L, PSMB9, NUDT21, RTP4, EPHA4, NQO1, KLF5, ATP5MF, SSR3, ACP6, PSME1, PIK3R1, GATA2, SNRPF, MXRA7, MED18, RLIG1, RPS14P3, DCAKD, TIAL1, MGAT4A,
IFIH1, TREM2, UCP3, FBXL2, RER1, IFIT1, LIG4, ESD, ALOX5AP, MYOD1, STX17, BAG4, UBAC1, PDE4DIP, NDUFB7, CCDC6, DLAT, RCHY1, RAE1, PARP8, CRTAM, RTF2, PLEKHF2, ZMYM6, ACP5,
EXTL2, ASPN, XRCC4, GCHFR, MILR1, PFDN1, STX1A, NHP2, EVI2A, PLN, SLC39A9, AKAP5, AIF1, SMU1, AP1S2, RPL35, APOBEC3G, SAMD9, IFIT2, ZFAND1, DCTN4, TMEM11, PPID, CCRL2, IFIT5,
AP3S1, MFF, UCHL1, CDC6, ARL6IP5, PPP1R7, NDUFA10, IFI30, SLC9D1, IFI44, ASMTL, PTS, CXCL10, NMD3, PAFAH1B2, OAS2, CTSS, TIMM8B, MTERF1, ATP5PO, CD74, MAD2L1, SERTAD3, DBF4, RCN2,
TRIM13, PPIH, RPS28, CUTC, STOML2, MRPL11, COX6B1, MRPS33, MTPAP, MRPL57, TGFBR1, MOSPD2, RFC3, NT5C3A, ADAMDEC1, CDX2, COPS7B, NINJ2, CXCL11, UBE2N, XAF1, HOXC10, RNF19A, MRPS18C, OSER1,
PMPCB, IGBP1, NDUFS3, CUL2, BORA, FTL, CCL20, ZNHIT1, PPP2R5D, ACTR5, NDUFS7, SELENOW, NUBP2, REEP5, EAF2, CD1C, PHOX2B, POLB, PSRC1, SUGCT, UBL3, AOC4P, COX17, JAM3, SMG8,
PACC1, PLPBP, NTAN1, MED27, HMGB1, CIAO1, RRAGA, VRK1, ARPC1A, COX5B, ORC4, IFNG, LYN, ACAT1, SGCB, NDUFS1, TMLHE, CTNNBIP1, RPL29, ADCY9, GADD45GIP1, MYF6, NDUFB6, TALDO1, DTYMK,
ZNF277, UTP20, DCUN1D2, RIDA

Gene set: BRD-K47874568
